Organism: Mus musculus
Source: Enrichr library RNAseq Automatic GEO Signatures Mouse
Set type: genes differentially expressed between conditions of a GEO RNA-seq study

Up-regulated or higher (250):
1700030C10Rik, 1700048O20Rik, 3830403N18Rik, AB124611, AC125149.3, AC132444.2, AC132444.4, AC133103.6, AC149090.1, AC168977.1, Acoxl, Acsl3, Adamts14, Agpat3, Ak3, Akirin1, Akirin2, Aldh1l1, Alkbh3, Alpk2, Ank1, Apol10b, App, Armcx2, Asb18,
Atp1b1, Atp1b2, Bag3, Blvrb, Bpgm, Bst1, Btf3, Btla, Camk2b, Ccl27a, Ccsap, Cd247, Cd68, Cd74, Cd8a, Cd8b1, Cdc42se1, Cdk5rap1, Cebpb, Cep85, Cgrrf1, Chchd3, Chd9, Ciao2b, Cited4,
Cnbd2, Cnot8, Crtam, Cxcr5, Dapl1, Ddah2, Dis3l2, Dnajc12, Dnajc17, Dnajc27, Dntt, Dok7, Donson, Dram1, Dusp16, Dynlt1b, Edem1, Efcab7, Ehd3, Eif4e2, Erf, Fam78b, Fcgrt, Fndc9, Fsd2,
Gid8, Gm12896, Gm13841, Gm15433, Gm26992, GM42641, Gm6794, Gm8210, Gm8730, Gns, Gpat4, Gpc1, Grcc10, Grk5, Gsdmd, Gzmc, Gzmd, Gzme, Gzmk, H2-Aa, H2-DMa, H2-DMb1, H2-Eb1, H2-Ob, Havcr2,
Hck, Hexim1, Hk3, Hmces, Hspa12a, Igf2bp2, Irag2, Irf2bp1, Itgax, Itih5, Kctd3, Kdm5c, Klhdc10, Klra3, Klra5, Lck, Lime1, Lman2l, Ly6e, Map2k2, Mapkbp1, Marcksl1, Mark3, Marveld2, Me3,
Mid1, Miga1, Mtrnr2l7, Myl10, Myl12b, Myo1c, Nab2, Nbea, Ndrg3, Ndst1, Nlrp3, Nmb, Nmnat1, Nnt, Nr4a1, Nrg2, Nsg2, Nsmce1, Nudcd3, Nudt9, Osbpl10, P2ry13, Pagr1a, Pak6, Pakap,
Pcdhgc5, Pde6d, Pif1, Pin4, Pisd, Piwil4, Plcd3, Plod1, Pmvk, Polr1h, Pou2af1, Ppic, Ppm1l, Prf1, Psmb9, Psme1, Qars1, Qsox1, Rab3ip, Rab4a, Rbm11, Rcn3, Ripply3, Rnf122, Rnf145,
Rnf157, RP24-545I11.1, Rpl11, Rpl21, Rpl23, Rpl24, Rpl26, Rpl27a, Rpl28, Rpl31, Rpl32, Rpl35, Rpl35a, Rpl41, Rpl7a, Rplp0, Rps10, Rps28, Rps29, Rps3a3, Rtraf, Scpep1, Serpinb9b, Aig1, Spp1,
Slc25a12, Slc37a1, Slc43a1, Lat2, Smpdl3b, Socs3, Sp140l2, Spef1, Sult2b1, Susd1, Taldo1, Thbs1, Themis2, Tmem165, Tmem181b-ps, Tmem45a, Tmem9, Tpst1, Trak1, Trav1, Trav12-1, Trav13-1, Trav19, Trav4-3, Trav8n-2,
Trbc1, Trbv13-1, Trbv13-2, Trbv13-3, Trbv14, Trbv2, Trbv29, Trbv3, Trbv31, Trbv4, Trbv5, Txk, Ubb, Ubl5, Unc93b1, Uqcrc2, Uqcrh, Utp14b, Uvrag, Wdfy1, Wdr95, Xlr, Zfp513, Zfpm1, Zfta

Down-regulated or lower (250):
Lrrc28, Plxdc2, Vangl1, Bnip3, Cul1, Dipk2a, Gstt3, Ahrr, Accs, Nek1, Stag3, GM21967, Itga2, Slc22a15, Dqx1, Spred3, Ankrd6, Eif2s3y, Hilpda, Psrc1, Septin8, Tubb3, Capn11, Zbtb7b, Lpcat2,
Grik5, Exoc4, Arhgef5, Ciart, Sbf2, Ikzf4, Phlda3, Tnfrsf25, Yjefn3, Map3k20, Cass4, Scarf1, Asb2, Xlr3b, Cpe, Cntln, Klf11, Lrrc51, Nckap1, Niban1, Mmp23, Farp1, Ptprj, Nrp1, Slc44a1,
Ryk, Naa16, Kctd12, Dennd5a, Dst, Cep290, Cyfip1, Evi5, Rab32, Pafah2, Dnm3, Gpr34, Gna15, Kdm5d, Rnase4, Kit, Slc24a3, Poglut3, Tubb4a, Pdcd6ip, Cyp1b1, Zfp784, AW822252, Abcc3, Scamp1,
Mt2, Ccng1, Plekha4, Pygl, Spats1, Dapk1, Rbm44, Reck, Smurf2, Maf, Acad12, Acad11, Stk3, Pmaip1, Cd81, Acvr2a, Marcks, Ifrd1, Rdh1, Tmem176a, Mrgpre, Mapk12, Ankrd23, Clec12a, Cd200r1,
Tmt1a, GM15440, Itgae, Inka2, Ndrg1, Cebpd, Rb1, Spsb1, Lmbr1, Aoc2, Serpine1, Erdr1x, Plscr4, St3gal2, Pfkfb3, Sdc4, Fbxo21, Primpol, Cd80, Drc10, Sox4, Kdm4b, Tram2, Ctnnd2, Mt1,
Zbtb18, Dnm1, Setbp1, Mgmt, Ttc23, Ttll3, Dsel, Itga3, Per3, Ptgfrn, Fzd7, Tnfrsf4, Gucy1a1, Fam114a1, Cyp4f16, Gpr37, Rnd1, Csf2ra, Lypla1, Tmem176b, Tgfbr1, Mims1, Kif13a, Lipo3, Golm1,
Rlf, Src, Smtnl2, Atp9a, Cpeb2, Scn1b, GM20721, Itgb1, Fhip1b, Tnfrsf10b, Itga10, Sack1h, Plk2, Inafm1, Ptgir, Gm1043, Lrrc8e, Tmem267, Mmp11, Tshz3, Vldlr, Tjp1, Prdm16, Sytl2, Stxbp6,
Osgepl1, Dennd2c, Chchd2l2, Gas2l1, Dglucy, Txnip, Enox2, Sgms1, Hace1, Lhx2, Golim4, Krr1, Phkb, Synj2, Klf4, Bnip3l, Rgs11, Dok4, Prmt2, Gm14324, Steep1, H2bc4, Papss2, Rps4l, B4galnt4,
Abhd5, 5730409E04Rik, Hspa1l, Itga7, Narf, Arhgap31, P2ry1, Zfp608, Gpi-ps, Polk, Crot, Snrpn, Nedd4, Lmln, Arhgef11, Tiam1, Tcea3, Zmat3, Plod2, Ampd3, Sesn2, Agap1, Mtmr7, Tiparp, Lxn,
Tmem154, Rev1, Batf3, Abhd18, Plekhg5, Hmcn2, P2rx7, Diaph2, Retreg1, Cysltr1, Cpt1a, Apbb2, Tmtc3, Trib3, Spry2, Rarg, Ptpn3, Rnf141, Clcn3, Klf6, Slc25a24, Gdpd5, Rap2a, Ctif, Abi2

Set: Mir31 Increases Sensitivity Interferon GSE98615 1
Study: GSE98615
